CPC003 HA1E 24H-tyrphostin b44, (+) enantiomer-10.0
Homo sapiens, Enrichr library LINCS L1000 Chem Pert

Set type: genes differentially expressed after treatment with a drug or compound
Resource: https://clue.io/

Up-regulated or higher (42):
ANO1, ZXDC, ZWINT, PRPH, CDX1, CFH, CORIN, BCR, ABHD2, BBX, BBIP1, C19orf53, ACTL7A, ANO2, CYP2A6, KCNJ12, GHR, ELK4, BMP8A, KDR, ATXN7L1, ALDH3A2, ZXDB, PLS1, ELAC2,
WASHC3, FAM149B1, CD164, ZWILCH, GNAO1, NKAPD1, AASS, CCL25, ABCA12, CTF1, EYA2, LOC644450, DSP, SMC1A, PTK2B, DTL, ADH5

Down-regulated or lower (62):
ABCE1, ACKR1, ANXA11, ARFIP1, ARHGAP28, ASIC2, BATF, BCLAF1, CA12, CBFA2T2, CCL5, CDKL3, CENPC, CHRDL1, CIZ1, CLSPN, CLTA, CNOT4, CPNE6, CPOX, DDAH1, DHRS7, DSG2, EHMT1, EML3,
EPPK1, GABBR2, GMDS, GNB5, HACL2, HADHA, HMBS, HUS1, INTS9, ITPR1, KCND3, LINC00339, MARS1, MLEC, MOG, NAXD, NCR1, NOTCH1, NPEPL1, NPRL3, NUP210, OPRM1, P2RY13, PAFAH1B1, PDE4DIP,
PGGT1B, PIGF, PPIL2, REEP4, RPA1, RREB1, SLC26A1, TSKU, XBP1, ZSCAN12, ZSCAN16, ZYX
